trichostatin A-7387
Homo sapiens, Harmonizome dataset CMAP Signatures of Differentially Expressed Genes for Small Molecules

Set type: small molecule perturbation
Association: gene-small molecule associations by differential expression of gene following small molecule perturbation
Measurement: gene expression by microarray

Increased expression (100):
LMCD1, BCL6, MARK4, PTGER4, PRPH, RPS6KA2, RHOB, CDC42EP3, MERTK, DUSP1, OASL, SYTL2, NEDD9, NR4A2, SLC31A2, USP2, SYT11, LPIN1, PRKAR2B, AGTR1, AQP3, RAB11FIP1, BMP6, PCDH9, LYST,
CPM, STC1, PSMB9, CTH, KIF5C, NEAT1, DYRK3, ELF3, CCL20, SPTAN1, BAMBI, SERPINI1, GUCY1B1, IL11, BAIAP2, ASMTL, CFAP69, GFPT2, PER1, TESK2, MMP1, H1-10, TAOK3, CXCR4, PTPN1,
CORO1A, ASAP3, DNAJC6, DNAJC12, DIPK1A, EGR2, IRS2, PLPPR4, ARG2, GLCE, CRISPLD2, ITPR1, EFNA3, CCN2, TNIK, SHROOM2, EPHB3, FABP4, PDGFRA, TMSB15A, TRAFD1, ST3GAL5, TUFT1, ENOX1, BMAL1,
GLS, SYNE3, FYN, SLC30A1, STOM, PDE4DIP, SYT1, PLSCR4, IRF6, TPST2, MLF1, TUBB2B, WHRN, IL1RAP, TAGLN3, PRKCD, GPRC5A, PLXNA3, RGS4, KCNJ2, HOXA1, KITLG, CCNA1, RGL1, RNF24

Decreased expression (100):
ACTR8, ADNP, AP5S1, ARAP3, ARSJ, ATF1, BANP, BCAR3, BCL7A, BNC2, CASD1, CBR3, CDC7, CLCF1, COA7, COIL, CTCF, CTDSP1, CUL1, DENND4B, DEPDC1, ERN2, EXOSC10, FADD, FAIM,
FJX1, FOSL1, FOXA1, FST, FZD8, GABPA, GABPB1, GBX2, GMEB2, GTF2IRD1, HAS2, HMGA2, IL7R, INHBB, INTS14, KAT5, KAT6B, KBTBD4, KEAP1, KLF11, LIF, LMNB1, LPAR1, LRFN4, MACROH2A2,
MEPCE, METTL1, METTL4, MID1IP1, MSL1, MTPAP, NHEJ1, NME6, NRIP1, NUP62, PARP12, PLAU, PLK1, PPAN, QRICH1, RABGGTA, RBL1, RCBTB2, RIN2, RNF123, SERPINH1, SFMBT1, SH2D4A, SIM2, SLC29A3,
SMAGP, SMG9, SMYD5, SPHK1, SREK1, SRSF4, STAG3L4, STBD1, SUV39H1, SYNPO, TNFRSF12A, TRIB3, TSSC4, UNKL, VEGFC, YJU2, ZBED1, ZBTB38, ZC3H4, ZNF16, ZNF33B, ZNF692, ZNF804A, ZNF85, ZZZ3
